# CRCGN015_HEPG2_48H:P09

Organism: Homo sapiens
Source: Harmonizome dataset Carcinogenome Chemical Perturbation Carcinogenicity Signatures
Set type: small molecule perturbation
Association: gene-small molecule perturbation associations by differential expression of gene following small molecule perturbation
Measurement: gene expression by L1000 assay

4-aminodiphenyl 11.12 um perturbation at 48 h in HEPG2 (Carcinogenome)

Increased expression (8):
ADRB2, CBR3, CLPX, ANO10, FOS, GADD45A, ERCC5, H2AJ

Decreased expression (9):
- PLIN2 (perilipin 2)
- ALDH1A1 (aldehyde dehydrogenase 1 family member A1)
- HPRT1 (hypoxanthine phosphoribosyltransferase 1)
- TM9SF3 (transmembrane 9 superfamily member 3)
- VAT1 (vesicle amine transport 1)
- SYPL1 (synaptophysin like 1)
- PROM1 (prominin 1)
- HEBP1 (heme binding protein 1)
- DDX10 (DEAD-box helicase 10)
